Organism: Homo sapiens
Source: Enrichr library LINCS L1000 Chem Pert Consensus Sigs
Set type: genes differentially expressed after treatment with a drug or compound
Resource: https://maayanlab.cloud/sigcom-lincs/#/Download

Up-regulated or higher (246):
ABCG2, ADA2, ADAM28, ADM, ALG5, ALOX5, AMMECR1, ANGPT2, ANXA10, AP1S2, APOBEC3A, APOC1, ARL4A, ATF3, BCAS3, BICC1, BMP7, BTG3, CA12, CAPN2, CASK, CASP1, CAVIN3, CBX3, CCL2,
CD14, CD163, CD1E, CD200, CD36, CD46, CD48, CD86, CDC16, CDC20, CDC25B, CDKN1A, CEMIP2, CHN1, CKAP4, CLEC7A, COG2, COL11A1, CRYL1, CST6, CTSK, CX3CR1, CXCL14, DCT, DDX3Y,
DHTKD1, DNAJA3, DNAJB9, DNAJC12, DNALI1, DPEP2, DUSP5, DUSP7, E2F5, EBAG9, EIF1AY, EIF2AK1, EIF4E2, EMX2, ENO2, EPHA4, EXOSC8, FCGBP, FGB, FGFR2, FGL2, FGR, FKBP11, FNDC3A, FOXG1,
FXYD5, FYB1, FZD10, FZD6, GAL, GALNT6, GDF15, GMPR, GNG11, GRB7, GSTO1, GTF3A, HEY1, HILPDA, HMGCS1, HNMT, HOXB7, HOXD1, HPCAL1, HSPA13, HSPA2, HSPA6, HSPB8, HTATIP2, ID3,
IER5, IFI16, IFI44L, IFNAR1, IL13RA2, IL27RA, IVNS1ABP, JMJD6, JUNB, KDM5D, KLF11, KLF4, KLF9, KLHDC2, KRT1, KRT10, LEF1, LIMCH1, LPAR6, LRP8, LSP1, LY96, MAL, MAP2K6, MBD2,
METTL9, MICAL2, MMP10, MMP13, MRPS2, MSMO1, MXI1, NEBL, NEK3, NES, NME4, NNMT, NOTCH3, NRIP1, NUAK1, NXT1, OPN3, PAEP, PCDH17, PDE4A, PDZK1IP1, PELI1, PFDN5, PFN2, PGAP3,
PHLDA2, PLAT, PLEKHO1, PLIN2, PLP2, PLPPR4, POLI, POSTN, PPA1, PPDPF, PPOX, PPT1, PRDX2, PRDX4, PROM1, PSMD4, PTGS2, PTPRO, RAC2, RADX, RAP1B, RAP1GAP2, RASGRP1, RASGRP2, RBM3,
RBP1, RBPMS, RGCC, RGS16, RHOB, RNF139, RPS4Y1, RRAD, RUNX3, RXRA, S100A12, S100A7, S100A9, SCGB1D2, SCGB2A2, SCN3A, SCO2, SERPINB9, SERTAD2, SH3TC1, SLC16A6, SLC20A1, SLC30A1, SLC6A8, SLC7A7,
SMAD1, SOX13, SPA17, SPEN, SPINK4, SPINK5, SPP1, SSPN, STAB1, STAP1, STUB1, TAL1, TBC1D9, TCIM, TGFBI, THAP11, THBD, TIAM1, TICAM1, TIMP2, TMEM176B, TNFSF10, TOMM20, TPK1, TPSB2,
TRAF4, TRAF5, TRAPPC3, TRIB2, TRIT1, TWIST1, TYMP, TYR, TYRP1, UPP1, UROD, UROS, USP3, VCAM1, VCAN, VNN2, WDR11, YME1L1, ZFP36L2, ZMYM2, ZNF395

Down-regulated or lower (244):
ABHD2, ACSL1, ACTC1, ADGRG6, ADGRL2, AFF1, AGPAT5, AGR2, AHSA1, AKR7A2, ARHGAP29, ATP1A2, AUTS2, AZU1, BCAS1, BEX1, C7, CAPN6, CAVIN2, CCL20, CCL4, CCL5, CCN2, CCNB2, CD9,
CDS1, CEACAM6, CHGB, CHI3L1, CHRDL1, CILP, CKB, CLC, CLDN1, CLEC11A, CLIC5, COBL, COL14A1, COL16A1, COL4A5, COL9A3, COQ8A, CPD, CRYBG1, CSRP1, CTSG, DBI, DCN, DEFA4, DES,
DHCR24, DHRS2, DLD, DLK1, DNAJB6, EAF2, EGFL6, EIF5A, ELANE, ELN, ENPP4, EPCAM, ETV1, EXOC5, FAM13B, FBXO2, FGFR4, FNDC3B, FOXC1, FXYD3, GAS1, GCNT1, GLG1, GNA14, GOLPH3,
GPNMB, GPR37, GPRASP1, GRAMD2B, GSN, HACD1, HERC6, HMGB3, HOPX, HSPA8, ICAM1, IFRD2, IGF1, IGF2BP3, IGFBP2, IRS1, ISLR, ISOC1, ITGB4, ITPRID2, JUP, KIF20A, KIF5C, KLF5, KMT5B,
LAMA2, LAMP5, LAT2, LDHB, LGALS3BP, LGR4, LIMA1, LIMK2, LLGL2, LPCAT1, LTBP2, LYZ, MAGED1, MALL, MAP7, MATN2, MBOAT7, MEIS1, MLXIP, MPO, MS4A3, MSANTD2, MTCH2, MTUS1, MUC1,
MYO5C, NAP1L2, NAT1, NBL1, NCAM1, NCK1, NFATC3, NOS3, NPC2, NPEPL1, NPY, NR2F1, NR3C1, NREP, NT5DC2, NUP85, NUPR1, OGN, OSMR, PBX3, PCK2, PCLAF, PCNA, PCP4, PEG3,
PHACTR2, PIEZO1, PILRB, PKM, PLA2G2A, PLPP1, POF1B, PPP1R9A, PRG2, PRKCZ, PRNP, PROS1, PSD3, PSEN1, PSMD2, PXDN, QSOX1, RAB23, RAB27A, RAB3B, RAB40B, RFTN1, RGS5, RNASE2, RNASE3,
RNF167, RRS1, S100P, SC5D, SCAMP1, SCG5, SCGB1A1, SCNN1A, SCPEP1, SECISBP2L, SELENOP, SEMA3C, SERPINE2, SFRP1, SFRP4, SFTPA2, SFTPB, SFTPC, SGCB, SH3YL1, SIRT3, SLC12A2, SLC15A2, SLC26A2, SLC31A2,
SLC34A2, SMC1A, SMPX, SOBP, SORBS1, SORL1, SPINT2, SPRY2, SRPX, SRSF1, ST6GAL1, ST6GALNAC2, STAR, STEAP1, STK39, STX1A, SYNJ2, SYT1, TARP, TCF21, TFF1, TGFBR2, THBS4, TJP2, TM7SF2,
TMEM14A, TOMM34, TRIM36, TRPM4, TSPAN8, TSPYL1, TSPYL4, TXNIP, TYMS, UBQLN2, VAMP8, VSNL1, WASHC4, WIF1, WWTR1, XYLT1, ZDHHC11, ZSCAN31, ZW10

Gene set: Tenatoprazole
